Organism: Mus musculus
Source: Enrichr library RNAseq Automatic GEO Signatures Mouse
Set type: genes differentially expressed between conditions of a GEO RNA-seq study

Up-regulated or higher (250):
Aacs Aamp Abhd17a Acly Actb Actl6a Ahsa1 Ak2 Akr1b1 Akr1b8 Anp32e Apex1 Atic Bzw1 Calm1 Cbx3 Ccn2 Ccnd1 Ccne1 Cct3 Cdc34 Cdc5l Cfl1 Chchd2 Ciapin1
Clns1a Clp1 Copz1 Coro1c Crmp1 Ctnnb1 Ctnnbl1 Cul1 Cyb5a Cyb5b D8Ertd738e Dctpp1 Ddx18 Ddx39a Ddx3x Dhx38 Dnmt3a Dnmt3b Dnmt3l Dpy30 Dynll1 Eef1akmt1 Egr1 Ehmt2 Eif3l
Eif4a3 Eif4g1 Eif4g2 Eif6 Eno1 Eno1b Enox1 Eras Ercc6l Erhrt-ps Erf Etv5 Fasn Fbxo15 Fdps Fen1 Fkbp4 Fkbp5 Fos G3bp2 Gcsh Glul Gm15459 Gnai3 Gpx1
Grwd1 Gsta4 Gtf2f1 H3f3a H3f3b H4c1 Hdlbp Hexim1 Hmgb1 Hmgcs1 Hnrnpc Hnrnpf Hnrnpk Hprt1 Hsp90aa1 Hspa4 Hspa8 Hspb1 Idh1 Idi1 Igf2bp1 Impa1 Impdh2-ps Ipo5 Itpa
Itpk1 Kdm5b Klhl13 Kpnb1 L1td1 Lck Ldha Lmnb1 Lrrc59 Mageb16 Map2k1 Mapre1 Marcksl1 Morc1 Morf4l2 Msh6 Mtmr14 Mvd Mycn Naca Nefh Nherf1 Niban1 Nifk Nme1
Nolc1 Nop16 Nr0b1 Nup93 Nxn Oaz1 Odc1 Pa2g4 Palld Pcbp1 Pcna Pcna-ps2 Pcyt1b Pdzd4 Pfkl Pfn1 Pgam1 Pkm Pno1 Pnp Pole4 Polr1b Polr2b Polr2d Polr3g
Pop1 Ppa1 Ppat Ppil1 Ppp1ca Ppp2r1b Prdx1 Prdx6 Prpf19 Prpsap1 Psma2 Psma4 Psma5 Psmb4 Psmc1 Psmc3 Psmc4 Psmc5 Psmd1 Psmd12 Psmd13 Psmd14 Psmd2 Ptma Rab27a
Rbmxl1 Rcor2 Rest Rhox5 Rpa1 Rpl7 Rps12-ps9 Rps4l Ruvbl1 Sae1 Sall4 Sap18b Sde2 Sec23b Senp3 Septin1 Septin9 Set Setx Sgk1 Shmt1 Sik1 Skp1 Slbp Slc25a12
Slc25a5 Smarca5 Sms-ps Smu1 Snrpe Acat2 Srrt Srsf2 Stmn1 Strap Styxl2 Sub1 Sumo1 Tcea1 Tfdp1 Timcc Tipin Tjp2 Tle4 Tmsb10 Tmsb4x Tomm22 Tpi1 Tpm3 Trim28
Trip12 Tsen34 Tuba1a Tuba1b Tuba1c Tuba4a Tubb3 Tubb4b Tubb5 Twf2 U2af2 Uhrf1 Umps Upp1 Usf1 Usp50 Utp4 Vwa3b Wdr46 Wdr6 Xrcc5 Ywhaq Ywhaz Zfp42 Zfp532

Down-regulated or lower (250):
6820431F20Rik 9930111J21Rik2 Abcc1 Abcc4 AC132444.6 AC149090.1 AC152063.15 AC182748.3 Acer3 Aco2 Adam23 Adgrv1 Aebp1 Agrn Ahnak Akap9 Aldh1l2 Amn1 Ankle1 Ano9 Anxa1 Aplp2 Apol7b App Arglu1
Arl14ep Asah1 Atp11c Atp12a Atp13a1 Atp13a3 Atp2b1 Atp8a1 AU041133 B230307C23Rik BC005561 Bpnt2 Cacna2d1 Ccdc88a Celsr1 Cep295 Chac1 Chd2 Cmah Cnpy1 Cox6a1 Cspp1 Csrnp3 Cyp1b1 D930048N14Rik
Dclk2 Dennd1b Diaph2 Dido1 Dnah8 Dnajc1 Dsg2 Dst Dync2h1 Dynlt1c Dynlt3 Dzip3 Elmod2 Elovl7 Eme2 Epha7 Fat1 Fbln2 Flnb Fn1 Frem2 Fut9 Glg1 Gm11960 Gm12715
Gm14296 Gm14391 Gm14412 Gm14416 Gm14443 Gm17131 Gm17132 Gm2026 Gm21092 Gm21244 GM21750 Gm21769 Gm21811 GM21897 GM21962 Gm2381 Gm28438 Gm28661 Gm29216 Gm37102 Gm37515 Gm42669 Gm42718 Gm42785 Gm42927
Gm43540 Gm43960 Gm44715 Gm45038 Gm5784 Gm6480 Gm7645 Gm8113 Grk4 Guf1 Has3 Hddc3 Hexd Hs6st2 Hyal1 Ift80 Igf2r Itgav Itpr1 Jam2 Kansl1l Kcnt2 Lama5 Lamb2 Lamp2
Lcorl Lemd1 Leng8 Lnpep Lpcat3 Lrrc8d Luc7l2 Luc7l3 Macf1 Man2a1 Man2b1 Manea Marchf6 Mcmdc2 Mcoln1 Mef2a Micu3 Mme Ms4a6d mt-Atp6 mt-Co1 mt-Co2 mt-Co3 mt-Cytb mt-Nd1
mt-Nd2 mt-Nd4 mt-Nd4l mt-Nd5 mt-Nd6 Psap Mtcp1 Mthfsd Mtrnr2l7 Ndc1 Neo1 Nid2 Nopchap1 Nt5e Ntn1 Or51ab3 Pcdhgb5 Pck2 Pdzd8 Pfkp Phf20l1 Pign Pkib Plec Plxnb2
Pnisr Pomt1 Ppp1r9a Prdm11 Ptprk Rbm4 Rbm4b Rbmx Rhbdd1 RP24-313C11.3 Rpe Rsrp1 Scai Sec61a2 Serpinh1 Sgce Sgip1 Slc12a6 Slc12a7 Slc16a4 Slc1a4 Slc1a5 Slc25a36 Slc25a40 Slc35a3
Slc38a6 Slc3a2 Slc4a7 Slc7a1 Slc7a5 Slc9a8 Slit2 Sorl1 Spaca6 Spopl Sptbn1 St7l Steap2 Sugp2 Tcte2 Tia1 Timp2 Tmem106b Tmem181a Tmem209 Tmem245 Tmem72 Tnfrsf10b Tpk1 Traf5
Trps1 Ttc14 Ttc39b Txndc16 Txnip Uggt2 Vegfa Vezt Vldlr Zbtb26 Zdhhc21 Zfhx2 Zfp1009 Zfp329 Zfp397 Zfp488 Zfp672 Zfp697 Zfp931 Zfp950 Zfp966 Zfp992 Zfp998 Zkscan3 Zkscan8

Gene list: Transcriptome Condensin Ii Knockdown GSE80041 1
Study: GSE80041
